Trimetazidine
Homo sapiens, Enrichr library LINCS L1000 Chem Pert Consensus Sigs

Set type: genes differentially expressed after treatment with a drug or compound
Resource: https://maayanlab.cloud/sigcom-lincs/#/Download

Up-regulated or higher (249):
CRISPLD2 PPBP CYTL1 CHN1 TMT1A ARHGEF40 CX3CR1 MYRIP IARS2 DCTPP1 SEMA3F GIMAP5 CA2 SPON2 THAP11 QKI TGFBR3 CLDN5 DHRS2 NXT2 JCHAIN XBP1 BRCA1 KCNJ15 UQCRC2
KRT20 MYBL1 ZMYM2 COPS7A PCK1 RGL1 PDE3B PRKDC GNG11 MPHOSPH6 LUM TNFAIP6 PFKFB3 GPRC5B OLFML2A BCL3 ZNF587 HLA-DPB1 FKBP4 TMEM176B ADGRG2 SGK1 IL6R MAGEA1 API5
CCNF PLGRKT CLC ZNF586 SCAND1 ADAT1 PIK3R1 TOPBP1 HMG20B ALDH5A1 SLC25A15 SMAD1 BCHE CPS1 MAGEA6 RCN1 NPY1R PLPP1 PLP1 CXCL12 SPRED2 SACS NAB1 HLA-DRB1 SCNN1B
GRB7 SYNM ANGPT2 CLU ITPKB GPM6B MFAP3L MSL1 POLR3G S100A12 PPIP5K2 METRN LGALS4 TKTL1 GGH NUP85 THBD TFPI NUDT9 FABP4 SELL ERI2 VCAM1 ENPP2 APLNR
ERGIC2 CD302 TNFRSF1A KLF11 SATB2 SLC26A2 UGT2B28 IRF1 YWHAE MYOT MX2 GMFB LMO2 SCRG1 CNOT7 MAGEA3 EDNRB DNAJA3 HSD17B2 KLRB1 IL32 COL3A1 ETS2 VWF CD34
C1QBP GK PDGFA EDNRA SEZ6L2 RUBCNL C1S MRPL15 TMEM100 CDC20 CBFB DKK4 PRKD3 CXCL5 ACKR3 CSTA PF4 GINS1 ECM1 SDC1 CDC6 PSCA MEF2C ADAMTS5 SCG2
CD93 CPNE1 NAT1 TCEA1 ABCA8 PUF60 SCGB2A2 HLX STARD13 BBX SCUBE2 MT1F TNFRSF10B EEF1A2 HERC5 PLAT LRP4 PLA2G4C NDN MAN1C1 CCN3 SORBS3 TP63 F13A1 LYPLA1
HEY1 ZEB2 OAZ2 VDAC1 RCL1 CD36 LXN ELF1 RGS5 MT1G GPX2 MAGEA12 ABCC5 ADIRF TSPAN13 THBS1 WIF1 TYRP1 NRN1 SPARCL1 HBB PLEKHA5 SLC4A7 HOXC10 CXCL14
UNG BMP2 NOSIP HECA FRZB IGF1 SUPV3L1 GUCY1A1 IFI6 RELB HMGCS2 PLEKHM1 SELENOP TRPS1 SLC39A14 EFCAB14 DLD CDK12 VPS35 DAXX MME SNAI2 HOXB7 ERAP1 PDE4B
ANO10 SEMA5A TBC1D9 ZSCAN18 GPD1L MT1X NPIPB3 ADRA2A ENO3 HLA-DRA POLA1 LYZ EGR3 PLVAP AQP3 COL15A1 CHEK2 TCF7 NTRK2 ZNF267 MUC2 FOXN3 CEBPA FKBP11

Down-regulated or lower (246):
CAPG, ORM1, TGFBR2, SERPINB1, MXRA7, NEDD9, ARL4A, NADK, CDC42EP3, RAB23, SCGB2A1, RNH1, COL4A5, STK26, GSN, TES, MMP12, NMU, PTTG1, NNAT, MEIS1, KPNA2, ANXA4, KIF5B, CDS1,
DIAPH1, BAG2, ITGAE, CXCL8, SHTN1, DCUN1D4, TMSB15A, MAOB, NUSAP1, SLC7A7, PLAAT3, RAP2C, AUTS2, PDGFC, INPP5F, GSTT1, DHCR7, ALDH2, ALDH1A1, ENC1, TBC1D8, ASS1, MUC4, SLC16A4, DPP4,
MEIS2, COL4A2, PGD, SFTPD, CAMK1, PHLDA2, HEBP1, OSMR, FGG, AK1, GCHFR, SFTPB, RNASE1, GPX3, LCN2, NME5, KIF20A, PEG10, DKK1, ENO1, YAP1, MYOF, SLC15A2, GSTA4, NRP1,
NDP, PRC1, EFEMP1, COL9A2, SERTAD2, SLC25A14, MUC16, FUT8, AMOTL2, PAPSS1, BAG3, DNAJC6, CXCL2, PRPF4, SLC34A2, KYNU, RTN3, CFB, COBL, ACAD8, SMCO4, CASP10, POLR2I, MAPK13, LAMC2,
RHOD, SOX11, TACSTD2, SCNN1A, KRT19, WASHC4, STMN2, HTRA1, CDKN1C, ANXA3, BIK, AAMDC, CREB3L2, PDZK1IP1, ALOX5, TGM2, KIF1B, KLK11, BSPRY, GASK1B, CXCL11, KCNJ16, ALB, CHKA, ZBED2,
TALDO1, OPN3, GATA6, DACH1, COL4A3, ADGRE5, CLIC3, G6PD, KCTD14, LTA4H, PERP, PLAAT4, HPN, CAV2, NKX2-1, SEMA4D, HLA-DQA1, CCL20, E2F2, HP, CITED2, MSRB1, CETN2, MORF4L2, VAMP8,
SERPINA3, RASGRP1, NUPR1, SORBS2, SERPINA1, MTMR1, KRT18, GSDME, PTGIS, MYL6B, MYRF, TJP2, ARPC3, EPCAM, ARPP19, CST6, HMGB3, LSS, IDO1, ATP9A, DSP, S100A10, GGT1, ALDH7A1, RAB25,
IGFBP2, CP, PAK1, GMPR, RBP1, TENM3, PAN2, VTCN1, NBPF10, ZBTB18, USP20, KLK7, MMP7, CHIC2, IL27RA, FIS1, PCP4, SCD, PBX3, ST14, SPTSSA, LGR4, ABHD4, S100A7, PDGFRA,
FOLR1, PLK2, UCHL1, TPD52L1, CDA, NUP210, KIF14, RBP4, CLNS1A, CYCS, BASP1, SH3BP4, SFTPA2, WFDC2, SGMS1, ASXL2, PLOD2, IL18, LPAR2, TOX3, TMPRSS3, DEFB1, GSTP1, GALNT3, IKBKE,
APBB2, ARAP2, TMOD3, CHMP4A, PGC, CHI3L1, GNAI1, TESC, CLDND1, TMC5, ASRGL1, HMGB2, CKS2, SLC6A14, MUC1, PAAF1, DHCR24, ATP5F1E, SCEL, NPC2, IGF2BP3
